SOD1 Astrocytes Overexpression 1 day GSE49023
Mus musculus, Enrichr library RNA-Seq Disease Gene and Drug Signatures from GEO

Study: GSE49023
Set type: genes differentially expressed between conditions of a GEO RNA-seq study
Resource: http://www.ncbi.nlm.nih.gov/geo/

Up-regulated or higher (499):
2210016L21Rik, Aars1, Acot7, Acta2, Actb, Actn1, Actn4, Adgrb1, Agap3, Ahcy, Ahcyl1, Ahnak, Ahnak2, Ak6, Akr1a1, Akr1b1, Akt1, Aldh3a2, Aldoa, Alyref, Amotl2, Anxa1, Anxa2, Anxa5, Anxa6,
Ap1s1, Apbb1, Aph1a, Apobec3, Arf5, Arl2, Arl4c, Arrdc3, Asns, Atf4, Atp1a1, Atp1b1, Atp5f1a, Atp5f1b, Atp5f1c, Atp5if1, Atp5mc1, Atp9a, B3gat3, B3gnt5, Bax, Bcat1, Bdp1, Bex1, Bex3,
Bsg, Calm3, Capns1, Cars1, Cartpt, Cavin1, Cbarp, Cbfb, Cbln2, Cbx7, Ccn1, Ccn2, Ccnd2, Cct7, Cd47, Cd63, Cd81, Cdc37, Cdc5l, Cdh10, Cdr2l, Cep170b, Cfl1, Chchd2, Chga,
Chgb, Chmp4b, Cilk1, Cited2, Ckb, Clcn5, Clic1, Clta, Cltb, Cnbp, Cnn2, Col12a1, Col1a1, Col4a1, Col4a2, Col5a2, Cox6a1, Cox7a2, Cox7c, Cplx2, Csrp1, Ctsb, Ctsd, Ctsl, Cuedc2,
Cwc22, Cxxc5, Cyc1, Cyp1b1, Dact3, Dbn1, Dctn1, Dgkk, Dlg4, Dlk1, Dusp26, Dynlt1f, Dzip1, Edf1, Eef1a1, Egr1, Eif1, Eif2d, Eif2s2, Eif3h, Eif3k, Eif4a1, Eif4ebp1, Eif4h, Eif5a,
Eif6, Emd, Endod1, Eno1, Eprs1, Fam171a2, Fam234b, Fkbp4, Fkbp8, Fkbp9, Flnb, Flnc, Fn1, Fndc4, Fos, Fosl2, Fscn1, Ftl1, Tbrg1, Galnt2, Gars1, Gatad2a, Git1, Glipr2, Gm10039,
Sap18b, Gm10123, Gm10163, Gm10177, Rps18-ps5, GM11518, Gm12191, Gm12918, Gm13135, Gm13167, Zfp993, Gm14410, Gm15093, Gm15427, Gm15459, Gm15500, Gm15501, GM15662, Gm15772, Nicol1, Rpl35rt, Gm2026, Mtrnr2l7, Gm20716, Gm2163,
Gm28438, Gm3752, Gm4459, Gm45038, Zfp968, Gm5641, Gm6344, Rps7-ps3, Gm7536, Gm8355, Gm8730, Gm8797, Gm9794, Tmsb10b, Gnb2, Gng4, Gng5, Golga7, Gpm6a, Gpx1, Gpx3, Gpx4, Hdac5, Hint1, Hmga1b,
Hnrnpa0, Hnrnpa1, Homer2, Hspa8, Hspb1, Hspe1, Hspg2, Id1, Impdh2, Inpp4a, Inpp5a, Ints2, Iqgap1, Iqsec1, Irf2bp2, Irf2bpl, Irf9, Jade1, Jun, Junb, Jund, Kctd10, Kctd13, Krit1, Krt18,
Krt8, Lamb1, Lamc1, Lars2, Lasp1, Ldha, Lgals1, Lmna, Aatk, Lrp10, Lrpap1, Lsm12, Ly6h, Lypla2, Macroh2a1, Maea, Maged2, Man1a2, Map1lc3a, Marcks, Mcrip1, Med22, Mex3d, Mfap1b, Mgat4b,
Mif, Mmd, Mn1, Mrpl12, mt-Atp6, mt-Co1, mt-Co2, mt-Co3, mt-Nd5, mt-Nd6, Mt2, Mthfd2, Mtss1, Myh9, Myl12a, Myl6, Myo1c, Myof, Nap1l5, Ncald, Ncaph2, Ncdn, Ncor2, Ndufb11, Nectin2,
Nme2, Nnat, Npas4, Npdc1, Nphs1, Npy, Nudt3, Nup62, Odc1, P4hb, Pabpc1, Pafah1b3, Park7, Parm1, Pcbp1, Pcsk1n, Pebp1, Peg10, Per1, Pes1, Pfn1, Pgam1, Pgam1-ps2, Pgs1, Phf23,
Phgdh, Pigk, Pik3r2, Pja1, Pkm, Plec, Pnoc, Podxl2, Pomgnt1, Ppfibp1, Ppp1ca, Ppp1cc, Ppp1r14b, Psat1, Psmb1, Psmb3, Psmb4, Psmb6, Psmb7, Psmd13, Psmd3, Pten, Ptges3, Ptma, Ptprf,
Ptprs, Rab11b, Rab5c, Rabac1, Rack1, Rcan2, Rhob, Rnf170, Rnf187, Rpl10, Rpl10-ps1, Rpl10a-ps1, Rpl11, Rpl12, Rpl13, Rpl13a, Rpl14, Rpl15, Rpl15-ps3, Rpl17, Rpl18, Rpl18a, Rpl19, Rpl22, Rpl23a,
Rpl24, Rpl28, Rpl29, Rpl3, Rpl3-ps1, Rpl31-ps8, Rpl32, Rpl34, Rpl35, Rpl36, Rpl36a-ps2, Rpl37a, Rpl37rt, Rpl38, Rpl41, Rpl6, Rpl8, Rpl9, Rplp0, Rplp1, Rplp2, Rpn1, Rprm, Rps10, Rps12,
Rps13-ps2, Rps14, Rps15, Rps16-ps2, Rps18, Rps19, Rps2, Rps2-ps10, Rps20, Rps21, Rps23, Rps24, Rps26, Rps27a, Rps27rt, Rps28, Rps29, Rps3, Rps3a1, Rps5, Rps6, Rps7, Rps8, Rps9, Rpsa,
Rpsa-ps10, Rrn3, Rrp7a, Rundc3a, Rusc1, S100a11, Samd4b, Sars1, Scaf1, Scamp5, Scand1, Sdhb, Sec61a1, Sec61g, Selenom, Selenow, Serf2, Serpine1, Serpinh1, Sesn2, Sez6, Sfxn3, Shf, Slc22a17, Slc25a22,
Slc25a4, Slc2a3, Slc3a2, Slc43a2, Slc7a11, Slc7a5, Socs3, Sox11, Sox4, Sparc, Sqstm1, Srm, Srp54a, Ssr2, Ssu72, Stac, Stmn3, Stmn4, Sult4a1, Susd6, Syp, Syt4, Szrd1, Taf10, Tagln,
Tagln2, Tcp1, Thbs1, Timp3, Tln1, Tma7, Tmem254, Tmem50a, Tmsb10, Tmsb4x, Tnc, Tnfrsf21, Tnpo2, Tom1, Tpm1, Tpt1, Tsc22d1, Tsen34, Tsg101, Tspan5, Tuba1c, Tubb2a, Tufm, Txndc5, Tyro3,
Uba52, Ubald2, Ubb, Ube2h, Ube2s, Uchl1, Uqcrc1, Uqcrq, Usp29, Usp39, Vat1, Vgf, Vim, Wasf3, Wsb2, Xpnpep1, Xpo1, Ybx1, Ybx3, Ywhag, Ywhah, Zc3h3, Zdbf2, Zwint

Down-regulated or lower (497):
Dnaaf9, 5031439G07Rik, 6820431F20Rik, Abca1, Abcc5, AC149090, Acaca, Acat2, Acly, Aco1, Actg1, Actr1a, Adam19, Add1, Add2, Adgrl2, Aff4, Ago1, Agrn, Ahctf1, Akap11, Akap12, Akap6, Akap9, Alg2,
Anapc5, Ank2, Ank3, Ankfy1, Ap1g1, Ap2b1, Ap2m1, Apc, Apc2, Aplp2, App, Arhgap28, Arhgap35, Arhgap36, Arl8a, Armcx3, Armcx4, Asap1, Astn1, Asxl1, Atp2b1, Atp6v0a1, Atrx, Atxn2l, Atxn7l3,
Atxn7l3b, Bag6, Basp1, Baz2b, Bclaf1, Birc6, Bnip3l, Bod1l, Bptf, Cracd, Cacna2d1, Cadm1, Calm2, Camsap2, Cand1, Caprin1, Cbx3, Cbx5, Ccdc88a, Ccng1, Ccser2, Cct2, Cd24a, Cdc42, Celsr3,
Cep170, Chd4, Chd8, Chl1, Chrnb2, Ckap5, Clasp1, Clasp2, Clcn6, Clip3, Clstn1, Clstn2, Cltc, Cnot1, Cnot6, Copg1, Cpeb4, Crk, Crmp1, Cs, Ctnna2, Cxadr, Cyb5b, Cyfip2, Cyp51,
Nopchap1, Dcaf7, Dchs1, Dclk1, Dcx, Ddb1, Ddx17, Ddx3x, Ddx5, Dhcr24, Dhx9, Disp2, Dnaja1, Dnajb6, Dnajc5, Dpysl3, Dpysl5, Dst, Dync1h1, Dync1i2, Dynlt1c, Ednrb, Eef2, Eif1ax, Eif4a-ps4,
Eif4g1, Eif4g2, Eif5, Elavl2, Elavl3, Elavl4, Eml1, Epb41l1, Erc1, Esyt1, Fabp7, Fads1, Fam168a, Fam168b, Fam171b, Fasn, Faxc, Fbxw11, Fdft1, Fdps, Fem1b, Fnbp1l, Fry, Fubp1, Fus,
Gabbr1, Gap43, Gapdh, Gdi1, Gdi2, Glg1, Glyr1, Gm10052, Gm10240, Gm10709, Atp6-ps, Gm13370, Gm14305, Gm14391, Gm14434, Hectd4, Gm21092, Gm21769, Gm28437, Gm28439, Gm28661, Gm29216, Gm4294, Gm4631, Ppp1ccb,
Gm6483, Rps27a-ps3, Gnaq, Gng2, Gon4l, Gpc2, Gpm6b, Gprasp1, Gprasp2, Gria2, Grin2b, H2az1, H3f3c, Hdlbp, Herc1, Herc2, Hmgb1, Hmgcr, Hmgcs1, Hmgn2, Hnrnpa2b1, Hnrnpa3, Hnrnpdl, Hnrnph1, Hnrnpk,
Hnrnpu, Hsp90aa1, Hsp90ab1, Hsp90b1, Hspa12a, Hspa4, Hspa5, Huwe1, Ice1, Idh1, Idi1, Ids, Igfbp5, Ina, Insig1, Ipo9, Ireb2, Itsn1, Ivns1abp, Jak1, Jmjd1c, Khdrbs1, Kidins220, Kif1a, Kif1b,
Kif5a, Kif5c, Kifap3, Klf7, Klhl7, Knop1, Kpna2, Kpnb1, L1cam, Larp4, Larp4b, Leng8, Lifr, Lrrn1, Lss, Luc7l2, Luc7l3, Macf1, Maged1, Map1a, Map1b, Map1lc3b, Map2, Map4k4, Mapk6,
Mapk7, Mapk9, Mapre1, Mapre2, Mapt, Marcksl1, Mat2a, Matr3, Mb21d2, Mecp2, Med12, Megf9, Meis1, Meis2, Metap2, Mex3a, Mga, Mllt11, mt-Cytb, mt-Nd1, mt-Nd3, mt-Nd4, mt-Nd4l, Mtmr4, Mycbp2,
Myo5a, Nap1l1, Nav1, Nbea, Ncam1, Nckap1, Ncor1, Ndst1, Nedd4, Nefl, Nefm, Nell2, Nes, Nf1, Nfasc, Ngfr, Nisch, Nktr, Nono, Npm1, Nr2f2, Nrcam, Nrg1, Nrp2, Nsd2,
Ntn1, Ntrk3, Oga, Ogt, Onecut2, Pafah1b1, Pak3, Pank3, Parp6, Pbrm1, Pbx1, Pcdh7, Pcm1, Pds5a, Peg3, Pfkp, Pgk1, Gpi1, Pip4k2b, Pja2, Plp1, Plxna3, Plxna4, Plxnb1, Pnisr,
Polr2a, Ppfia2, Ppia, Ppp1r2, Ppp2r2b, Ppp3r1, Prkacb, Prkar1a, Prpf4b, Prpf8, Prph, Prrc2a, Prrc2c, Ptprd, Ptprj, Ptprz1, Qki, R3hdm1, Rab6b, Rab7, Rabgap1, Ranbp2, Rapgef6, Rbm25, Rbm5,
Rbmxl1, Reep1, Rere, Ret, Rev3l, Rhoa, Rnf145, Ro60, Rpl10-ps3, Rpl14-ps1, Rpl21, Rpl23, Rpl26, Rpl30, Rpl31, Rpl36a, Rpl7, Rpl7a, Rps12-ps3, Rps12l1, Rps13-ps1, Rps15a, Rps25, Rps27, Rps3a2,
Rsrp1, Rtn3, Rtn4, Rufy3, Scd1, Scd2, Scg3, Scn3a, Scoc, Scrn1, Sema3c, Sema6d, Serinc1, Setbp1, Setd3, Setd5, Sf3b1, Sfpq, Sh3glb1, Skp1, Slc25a5, Slc38a2, Slc44a5, Slit2, Slit3,
Smarca4, Smarca5, Smarcc2, Smg1, Sms, Snd1, Snhg11, Son, Sorbs2, Spag9, Spin1, Sptan1, Sptbn1, Sqle, Srebf2, Srgap3, Srp54b, Srrm1, Srrm2, Srrt, Srsf1, Srsf11, Srsf2, Srsf3, Srsf5,
Srsf6, Ssh2, St6galnac5, St8sia2, Stmn1, Stmn2, Stox2, Sumo2, Syncrip, Syne2, Synj1, Syt11, Tanc2, Tardbp, Tbc1d9, Tdg, Tecr, Tenm1, Tgfbr1, Thrap3, Tia1, Tm9sf3, Tmed10, Tmed7, Tmeff1,
Tmem181a, Tmem181b-ps, Tmod2, Tnik, Tnpo1, Tnrc6c, Top2b, Trim2, Trip12, Trp53bp1, Trp53inp2, Trrap, Ttbk2, Ttc3, Ttr, Tuba1a, Tuba1b, Tubb5, Tubb2b, Tubb3, Tulp4, Uba1, Ubc, Ube2d2a, Ube2n,
Ube2n-ps1, Ubr4, Ubr5, Uhmk1, Unc5c, Usp22, Usp34, Usp47, Usp5, Usp9x, Vamp2, Vldlr, Vps35, Wdr6, Wnk1, Ywhab, Ywhae, Ywhaq, Ywhaz, Zeb2, Zfp207, Zyg11b
